# CPC006 A673 6H-azd8055-10.0

Organism: Homo sapiens
Source: Enrichr library LINCS L1000 Chem Pert
Set type: genes differentially expressed after treatment with a drug or compound
Resource: https://clue.io/

Up-regulated or higher (105):
SLC27A3 PLA2G2E HFE KDM4A GPC4 KIAA0753 CHRNA2 GREM1 SYNE2 HSD17B11 ABCB6 DCTN1 ANGEL2 SKP1 GRIK1 ANKRD12 SNHG20 CEBPD PTBP2 ASPN SIGLEC8 PRKAR1A VEGFD HK1 CAV2
ARID4B ATXN2L AKAP8 HERC5 INF2 ARPC2 PRKAR1B IMPDH1 DST CCKBR BTF3P11 CCT6A LDLRAP1 BOP1 COMMD8 CFDP1 CACNB2 CORO1A PLPBP GPATCH3 GRIN1 RELB RAB11B CCNF KIF22
ATP2C1 WIPI1 CBLL1 FUBP1 TSSK2 IGF1R CAV3 NPAT CASP6 CEP76 ADGRE3 GABBR2 HEATR1 SPICE1 AAK1 LRPAP1 NR1H2 RINT1 KLHL27 ANK1 FUS SEC63 APEH ABI2 GNAI2
CD4 COQ8A PPP2R5B PAGR1 CUL5 PHKG2 JAG2 PRR5 AKAP13 SOX2 CA14 DENND5B IPPK CYLD ANKRD27 ENTREP3 GTF2H3 AAMDC LHX1 AGK CAPN10 GLUD2 CRTC1 SFN GPER1
BAZ2A COMMD4 CTF1 ANK2 CRYZ

Down-regulated or lower (109):
AASS ABHD2 ACTG1 ADCK2 ADRA1A ADRB3 AGFG2 AHCYL2 AIRIM AKR1B1 ALOX5AP ANKRA2 APOA1 APOE APOOL ARSD ARSJ ATG4B ATP1B2 ATP2B1 ATXN2L BCL2 BSPRY C2 CACNA1I
CARD14 CCDC85C CCL18 CD59 CDC14B CDK7 CELF2 CEP85 CFLAR COG7 COL4A3 CPOX CSRNP2 CSRP2 CYLD DDX28 DICER1 DOC2B DPP6 DRC4 EED EGFL6 ELAVL4 ENPP1 F8
FAM13A FASTKD5 FBXO21 FKBP8 FLJ42627 FNBP1 FOXN1 FOXO1 FRS3 FRZB FTCD GABRR2 GART GDF10 GFRA2 GNA15 GYG2 H3C12 HSPH1 IGFBP1 IGHM IKZF1 KCND3 KCNJ5 KCNK1
KLHL21 LDB3 LPGAT1 MELK MMP1 MRPL19 NALF2 NCK2 NEU2 NOX1 NPBWR2 NQO2 NREP NRG1 NVL PAK6 PARM1 PFKL PLXDC1 PLXNA1 PMP22 PTK2 RFX1 RPL18 SCP2
SESN1 SH3BP5 SIKE1 SLC22A1 SSTR3 YRDC ZNF586 ZNF783 ZNF862
